Decitabine_SW 1088
Homo sapiens, Harmonizome dataset Tahoe Therapeutics Tahoe 100M Perturbation Atlas

Decitabine perturbation in SW 1088 cell line (Tahoe Therapeutics)

Set type: drug perturbation
Association: gene-drug perturbation associations by differential expression of gene following drug perturbation
Measurement: gene expression by RNA-seq

Increased expression (100):
FN1, LOC112694756, COL6A3, MYH9, LOX, AHNAK, UBC, HOOK2, GAPDH, HSPA5, SEPTIN9, CD44, PPIA, FLNA, EEF2, ATP13A3, ACTN1, NEDD4L, CSDE1, PDIA4, CTNNA1, CALR, SMAD3, IGFBP7, MMP14,
ITGA3, ACTN4, PABPC1, UBR5, COL6A2, COL5A2, SPTBN1, TNIP1, TPI1, HUWE1, ELL2, RICTOR, ITGA5, CD59, TLN1, MYO9B, OGA, RLIM, PLEC, SPRED1, PPP2R2A, PTPN12, SERPINE1, ROBO1, TMSB4X,
ATP1A4, HSP90AB1, PPFIBP1, UBE2H, RPL15, MSN, RPS12, DNAJC5, KMT2A, HNRNPA3, ATXN1, SPTAN1, TRIP12, TPM3, EEF1A1, SYNJ2, ETS1, TMED9, CHSY1, RYBP, IGF2BP3, FYN, SDC4, ABCA1, APBB2,
PTK2, MBNL1, MYO10, ERRFI1, PRKDC, HSPA8, TRRAP, DENND5A, NAV1, COL5A1, LUC7L2, MACF1, SRRM2, DNPEP, DYNC1H1, MKLN1, PTPRF, RAB14, B2M, ARID1B, TEAD1, FAT1, NCKAP1, NAMPT, RPL3

Decreased expression (100):
IGFBP3, TMSB10, ZC3HAV1, F3, MT2A, HYCC1, FTL, TMEM158, IL6, LMAN1, TENT5A, KDELR2, AP3B1, CADM1, TRA2A, DPYD, POTEF, TGFBI, PSD3, SEC31A, SMG1, CBX3, SEMA5A, MARCKS, FOSL1,
STC1, ZSWIM6, EGR1, VIM, TAX1BP1, KTN1, RPL11, GFPT1, LOXL2, DCAF10, PHLDA1, VEGFA, ASAP1, COL1A2, TFPI, RPS6, HLA-B, RBM39, RPL35A, PDIA3, FNDC3A, LGALS1, RBPJ, MORF4L2, TTC3,
BDP1, RSAD2, TBCA, SOS1, SERPINE2, FUS, KCNMA1, LSAMP, ERBIN, DDX60, SYNPO, IFRD1, HILPDA, RAB2A, VEGFC, RPS8, ANXA5, ERO1A, RAB6A, PNRC1, CALD1, RPS14, IARS1, TUBA1B, ZNF395,
S100A6, GPBP1, MMAB, UBE2D3, UBE2R2, ATF4, CLINT1, HDAC9, AK1, PALLD, EGFR, MON2, KIAA1217, NFAT5, TRIM56, RAB7A, FAM13A, KLHDC10, COPB1, BLZF1, TAS2R14, CDH13, NBAS, IFIT2, RPS23
